# CPC003 VCAP 6H-amitriptyline hydrochloride-10.0

Organism: Homo sapiens
Source: Enrichr library LINCS L1000 Chem Pert
Set type: genes differentially expressed after treatment with a drug or compound
Resource: https://clue.io/

Up-regulated or higher (19):
ACTL7A ALOX5AP BATF BNIP3 BTF3P11 CALU CASP1 CLCN7 CUL9 DSG2 EDNRB GHR NAXD NOTCH1 NOX4 RB1 SYTL2 TCF20 TXNRD1

Down-regulated or lower (10):
ABCC6, AMZ2, ATP2B2, BLK, DDX60, FMO2, GHITM, HNRNPH2, RAB11FIP2, RPA1
